BQ-788
Homo sapiens, Harmonizome dataset DeepCoverMOA Drug Mechanisms of Action

Link: https://pubchem.ncbi.nlm.nih.gov/compound/16759603
Set type: drug perturbation
Association: gene-small molecule associations by differential expression of gene following small molecule perturbation
Measurement: protein expression by mass spectrometry

High expression (99):
ZG16B, PIP, VIM, ARHGDIB, PCLO, TTLL4, AZGP1, H1-5, S100A2, PLEKHH2, TANC2, SAXO6, FIG4, QSER1, FEN1, VTA1, RPS17, DENND4A, MRAS, RHOC, LYAR, TRMO, H4C1, NUCB2, FGA,
DNAH12, SLC12A8, DNAJA2, MYH10, NEIL3, MARCHF7, ELMOD2, RPL13A, CORO1A, B2M, NEK4, LRRC59, COX4I1, PSMA6, RPS23, EIF3A, M1AP, HSPA8, PBK, UBE2I, ULK1, ZNF2, ZBTB40, S100A14, ST13,
MAGEA6, EEF1A1, CPPED1, TBC1D30, NAA50, ACOT7, ZCCHC14, SERPINH1, DIXDC1, TEX264, HNRNPU, RPL31, FANCE, RPS20, KLHL21, AKIRIN2, TCEAL8, ODC1, IFIT1, IVNS1ABP, TAF6L, BCLAF3, PSRC1, KPNA2, HSF2,
SYTL3, GPN3, CCNA1, DEPDC1, DNAAF2, HELB, CINP, USP27X, TRIR, KIAA0586, CDKN3, CMC1, TRIM5, KARS1, NDST1, CNBP, GLO1, CCDC88A, GAPDH, PWWP2A, NUCKS1, LTA4H, PRDM16, HSPA6

Low expression (100):
C6orf47, PLPP6, MARCKS, TSPAN3, F2RL1, GPRASP2, NPDC1, MARCKSL1, LSM5, IFRD1, PAH, NECTIN2, MCTS2, SLC6A8, MAP3K11, NEDD8, NDFIP1, CD63, SPTB, C1QTNF3, PTTG1IP, TNFRSF10D, SERPINB8, SERINC5, FBXL2,
ACTR1B, WIPI1, TRPM7, TNFSF9, PLEK, ITM2B, LYST, SLC19A2, TMEM59, SLC35A1, OPA3, TGDS, BTBD3, ZNF428, CALU, BEND7, SLC43A2, CD40, NDUFA11, CCDC167, ZNF175, CCDC158, UQCC1, INHBA, PHLDB3,
NUDT6, NDRG1, SEC11C, PIP4K2A, DDX19A, MTHFR, TMC4, FICD, AP1S1, CAPZB, PIGO, CYP20A1, S100A10, SLC9A1, PIP4P1, H1-0, ITGA6, BCORL1, EIF5A2, ERH, KLC3, KCNAB2, GEMIN2, CTH, MPZL2,
FAAH, PPIP5K1, ICAM5, MTHFD2L, MCOLN1, CPN1, PRMT8, SEC14L2, THBS1, SLC7A1, ACTN4, SLC7A11, PABIR1, HNRNPC, CRIP2, QTRT1, BNIP2, SESN1, SLC25A26, WASF3, SERINC1, MAGT1, DNAJB9, GATAD1, ACSM3
